Gene list: sulfabenzamide-4979
Species: Homo sapiens
Database: Harmonizome dataset CMAP Signatures of Differentially Expressed Genes for Small Molecules
Set type: small molecule perturbation
Association: gene-small molecule associations by differential expression of gene following small molecule perturbation
Measurement: gene expression by microarray

Increased expression (98):
- AIRE (autoimmune regulator)
- AKT2 (AKT serine/threonine kinase 2)
- APOC1 (apolipoprotein C1)
- ARHGAP33 (Rho GTPase activating protein 33)
- ATP11A (ATPase phospholipid transporting 11A)
- BHMT2 (betaine--homocysteine S-methyltransferase 2)
- BNC2 (basonuclin zinc finger protein 2)
- CACNB2 (calcium voltage-gated channel auxiliary subunit beta 2)
- CARD14 (caspase recruitment domain family member 14)
- CCDC85C (coiled-coil domain containing 85C)
- CCL27 (C-C motif chemokine ligand 27)
- CCNG2 (cyclin G2)
- CD58 (CD58 molecule)
- CD82 (CD82 molecule)
- CEMP1 (cementum protein 1)
- CFAP69 (cilia and flagella associated protein 69)
- CHAT (choline O-acetyltransferase)
- CLCN7 (Cl-/H+ antiporter 7)
- CNOT9 (CCR4-NOT transcription complex subunit 9)
- CPA4 (carboxypeptidase A4)
- CYLD (CYLD lysine 63 deubiquitinase)
- CYP2A6 (cytochrome P450 family 2 subfamily A member 6)
- DLX4 (distal-less homeobox 4)
- DOCK6 (dedicator of cytokinesis 6)
- DST (dystonin)
- EFNB3 (ephrin B3)
- ELAVL3 (ELAV like RNA binding protein 3)
- EPHA1 (EPH receptor A1)
- EXTL3 (exostosin like glycosyltransferase 3)
- FANCA (FA complementation group A)
- GFOD2 (Gfo/Idh/MocA-like oxidoreductase domain containing 2)
- GGA3 (golgi associated, gamma adaptin ear containing, ARF binding protein 3)
- GLIPR1 (GLI pathogenesis related 1)
- GPC3 (glypican 3)
- GPER1 (G protein-coupled estrogen receptor 1)
- GPM6B (glycoprotein M6B)
- GPR137 (G protein-coupled receptor 137)
- GSTA4 (glutathione S-transferase alpha 4)
- GYG2 (glycogenin 2)
- HIPK2 (homeodomain interacting protein kinase 2)
- HLF (HLF transcription factor, PAR bZIP family member)
- INHBA (inhibin subunit beta A)
- KCNH2 (potassium voltage-gated channel subfamily H member 2)
- KCNK10 (potassium two pore domain channel subfamily K member 10)
- KHDRBS3 (KH RNA binding domain containing, signal transduction associated 3)
- KLHL22 (kelch like family member 22)
- LIMS2 (LIM zinc finger domain containing 2)
- LLPH (LLP homolog, long-term synaptic facilitation factor)
- MAP2K5 (mitogen-activated protein kinase kinase 5)
- MOB3B (MOB kinase activator 3B)
- MTCP1 (mature T cell proliferation 1)
- MX1 (MX dynamin like GTPase 1)
- MXD3 (MAX dimerization protein 3)
- MXD4 (MAX dimerization protein 4)
- MYO1F (myosin IF)
- NADK (NAD kinase)
- NCF4 (neutrophil cytosolic factor 4)
- NF2 (NF2, moesin-ezrin-radixin like (MERLIN) tumor suppressor)
- NHERF2 (NHERF family PDZ scaffold protein 2)
- NR2F1 (nuclear receptor subfamily 2 group F member 1)
- OGFOD2 (2-oxoglutarate and iron dependent oxygenase domain containing 2)
- PCDHGB5 (protocadherin gamma subfamily B, 5)
- PCOTH (prostate and testis expressed opposite C1QTNF9B and MIPEP)
- PIGC (phosphatidylinositol glycan anchor biosynthesis class C)
- PLCB1 (phospholipase C beta 1)
- POFUT1 (protein O-fucosyltransferase 1)
- POPDC3 (popeye domain cAMP effector 3)
- POU2F2 (POU class 2 homeobox 2)
- PPIL2 (peptidylprolyl isomerase like 2)
- PRF1 (perforin 1)
- PTCRA (pre T cell antigen receptor alpha)
- RBFOX1 (RNA binding fox-1 homolog 1)
- RND1 (Rho family GTPase 1)
- RPL10L (ribosomal protein L10 like)
- RPLP2 (ribosomal protein lateral stalk subunit P2)
- RPS6KA6 (ribosomal protein S6 kinase A6)
- SCUBE3 (signal peptide, CUB domain and EGF like domain containing 3)
- SEMA6D (semaphorin 6D)
- SERPINA5 (serpin family A member 5)
- SETBP1 (SET binding protein 1)
- SGCE (sarcoglycan epsilon)
- SGK2 (serum/glucocorticoid regulated kinase 2)
- SIDT2 (SID1 transmembrane family member 2)
- SIX3 (SIX homeobox 3)
- SLC6A16 (solute carrier family 6 member 16)
- SLCO3A1 (solute carrier organic anion transporter family member 3A1)
- SOX12 (SRY-box transcription factor 12)
- TAF1 (TATA-box binding protein associated factor 1)
- TAFAZZIN (tafazzin, phospholipid-lysophospholipid transacylase)
- THBD (thrombomodulin)
- TMEFF1 (transmembrane protein with EGF like and two follistatin like domains 1)
- TMEM254 (transmembrane protein 254)
- TNFRSF17 (TNF receptor superfamily member 17)
- UNC93B1 (unc-93B1 regulator of TLR signaling)
- USP22 (ubiquitin specific peptidase 22)
- WSCD1 (WSC domain sialate O sulfotransferase 1)
- ZC2HC1C (zinc finger C2HC-type containing 1C)
- ZNF440 (zinc finger protein 440)

Decreased expression (99):
ABCA12, ABLIM3, ACAD10, ACADSB, ARHGDIB, ARHGEF5, ATXN2, AXIN1, C14orf93, C19orf73, CAMTA2, CLDN15, CTAGE9, CYP26A1, DDIT3, DNAJA4, DNMT3A, EFNA3, EHD3, ELMO3, EPB41L5, ERMAP, F2R, FGD1, GNAT2,
GNE, H2AC13, H2AC14, H2AC16, HOOK1, HSPA1L, IDI2-AS1, IFI27, IFI6, IFNAR1, ISG15, ITPKB, KDM5C, KLHL12, KMT5A, KREMEN2, LAMA3, LMBR1L, LMO2, LOC390998, LRRC8E, MAB21L4, MACF1, MAP3K8, MCTP1,
MFAP2, MICOS10P1, MOSPD3, MTA2, NALF2, NPTX1, PDE6B, PHEX, PIM1, PLCD1, POM121, PRELID3A, PRRG4, PTPRS, RNF125, ROM1, RPGRIP1L, SHPK, SIRAL2, SLC2A6, SLC35C1, SLC44A1, SLC47A1, SP1, SPSB1,
SREK1IP1, STAG3L1, TET3, TGFB1I1, TIMM50, TMEM212, TPCN1, TPK1, TRAIP, TRMT2A, TRPM4, USP27X, WDR91, XYLT2, ZBTB48, ZCWPW1, ZNF205, ZNF329, ZNF34, ZNF350, ZNF37BP, ZNF611, ZNF652, ZSCAN31
